CPC006 AGS 6H-ct-200783-10.0
Homo sapiens, Enrichr library LINCS L1000 Chem Pert

Set type: genes differentially expressed after treatment with a drug or compound
Resource: https://clue.io/

Up-regulated or higher (133):
- AASS (aminoadipate-semialdehyde synthase)
- ABR (ABR activator of RhoGEF and GTPase)
- ACAA1 (acetyl-CoA acyltransferase 1)
- ACAA2 (acetyl-CoA acyltransferase 2)
- ACADL (acyl-CoA dehydrogenase long chain)
- ADH5 (alcohol dehydrogenase 5 (class III), chi polypeptide)
- AK2 (adenylate kinase 2)
- AKAP8L (A-kinase anchoring protein 8 like)
- AKR1B1 (aldo-keto reductase family 1 member B)
- ALDH3A2 (aldehyde dehydrogenase 3 family member A2)
- ANKRA2 (ankyrin repeat family A member 2)
- ANKRD36BP2 (ankyrin repeat domain 36B pseudogene 2)
- ANXA2P1 (annexin A2 pseudogene 1)
- ANXA2P2 (annexin A2 pseudogene 2)
- AP2S1 (adaptor related protein complex 2 subunit sigma 1)
- AQP1 (aquaporin 1 (Colton blood group))
- ATP6V0E1 (ATPase H+ transporting V0 subunit e1)
- AURKA (aurora kinase A)
- BIRC5 (baculoviral IAP repeat containing 5)
- BSPRY (B-box and SPRY domain containing)
- C11orf71 (chromosome 11 open reading frame 71)
- C2CD2L (C2CD2 like)
- C5 (complement C5)
- CARMIL1 (capping protein regulator and myosin 1 linker 1)
- CASP5 (caspase 5)
- CCDC25 (coiled-coil domain containing 25)
- CCDC59 (coiled-coil domain containing 59)
- CCL17 (C-C motif chemokine ligand 17)
- CD24 (CD24 molecule)
- CD7 (CD7 molecule)
- CDC40 (cell division cycle 40)
- CDHR1 (cadherin related family member 1)
- CEP76 (centrosomal protein 76)
- CHMP3 (charged multivesicular body protein 3)
- CLCA2 (chloride channel accessory 2)
- CMPK1 (cytidine/uridine monophosphate kinase 1)
- CPNE3 (copine 3)
- CREB1 (cAMP responsive element binding protein 1)
- CUL4B (cullin 4B)
- CUL5 (cullin 5)
- CXCL11 (C-X-C motif chemokine ligand 11)
- DERA (deoxyribose-phosphate aldolase)
- DICER1 (dicer 1, ribonuclease III)
- DMAC2 (distal membrane arm assembly component 2)
- EED (embryonic ectoderm development)
- ELAC2 (elaC ribonuclease Z 2)
- EPS8 (EGFR pathway substrate 8, signaling adaptor)
- ERG (ETS transcription factor ERG)
- GAR1 (GAR1 ribonucleoprotein)
- GFUS (GDP-L-fucose synthase)
- GJB3 (gap junction protein beta 3)
- GNA11 (G protein subunit alpha 11)
- HDC (histidine decarboxylase)
- HDGFL3 (HDGF like 3)
- HIP1R (huntingtin interacting protein 1 related)
- HNF4G (hepatocyte nuclear factor 4 gamma)
- HNRNPAB (heterogeneous nuclear ribonucleoprotein A/B)
- HNRNPH2 (heterogeneous nuclear ribonucleoprotein H2)
- HSP90B1 (heat shock protein 90 beta family member 1)
- HSPH1 (heat shock protein family H (Hsp110) member 1)
- HUNK (hormonally up-regulated Neu-associated kinase)
- IFT122 (intraflagellar transport 122)
- IGFBP1 (insulin like growth factor binding protein 1)
- IGFBP2 (insulin like growth factor binding protein 2)
- ITGA2 (integrin subunit alpha 2)
- ITGA5 (integrin subunit alpha 5)
- ITGB1BP1 (integrin subunit beta 1 binding protein 1)
- ITGB3 (integrin subunit beta 3)
- ITGB5 (integrin subunit beta 5)
- ITPR1 (inositol 1,4,5-trisphosphate receptor type 1)
- JMJD7 (jumonji domain containing 7)
- KAT7 (lysine acetyltransferase 7)
- KHDRBS3 (KH RNA binding domain containing, signal transduction associated 3)
- LAMA4 (laminin subunit alpha 4)
- LAP3 (leucine aminopeptidase 3)
- MARS1 (methionyl-tRNA synthetase 1)
- MAU2 (MAU2 sister chromatid cohesion factor)
- MELK (maternal embryonic leucine zipper kinase)
- MLN (motilin)
- MNAT1 (MNAT1 component of CDK activating kinase)
- MYO1F (myosin IF)
- NPBWR2 (neuropeptides B and W receptor 2)
- NR2F6 (nuclear receptor subfamily 2 group F member 6)
- NREP (neuronal regeneration related protein)
- ODR4 (odr-4 GPCR localization factor homolog)
- P4HA2 (prolyl 4-hydroxylase subunit alpha 2)
- PDIA6 (protein disulfide isomerase family A member 6)
- PHGDH (phosphoglycerate dehydrogenase)
- PMP22 (peripheral myelin protein 22)
- PMPCA (peptidase, mitochondrial processing subunit alpha)
- PNLIPRP2 (pancreatic lipase related protein 2 (gene/pseudogene))
- POLD4 (DNA polymerase delta 4, accessory subunit)
- POLR1HASP (POLR1H antisense, pseudogene)
- PPBP (pro-platelet basic protein)
- PPP1R14B (protein phosphatase 1 regulatory inhibitor subunit 14B)
- PRCP (prolylcarboxypeptidase)
- PRX (periaxin)
- PRY (PTPN13 like Y-linked)
- PTK2B (protein tyrosine kinase 2 beta)
- PTMA (prothymosin alpha)
- PTPN21 (protein tyrosine phosphatase non-receptor type 21)
- RAB27A (RAB27A, member RAS oncogene family)
- RAD50 (RAD50 double strand break repair protein)
- RARB (retinoic acid receptor beta)
- REG1CP (regenerating family member 1 gamma, pseudogene)
- RPA1 (replication protein A1)
- RREB1 (ras responsive element binding protein 1)
- SH3BP5 (SH3 domain binding protein 5)
- SLC19A4P (solute carrier family 19 member 4, pseudogene)
- SLC27A3 (solute carrier family 27 member 3)
- SOX11 (SRY-box transcription factor 11)
- ST3GAL6 (ST3 beta-galactoside alpha-2,3-sialyltransferase 6)
- SYNGR3 (synaptogyrin 3)
- SYT12 (synaptotagmin 12)
- TBC1D1 (TBC1 domain family member 1)
- TNFAIP8 (TNF alpha induced protein 8)
- UBQLN2 (ubiquilin 2)
- USP7 (ubiquitin specific peptidase 7)
- WASHC3 (WASH complex subunit 3)
- WASHC4 (WASH complex subunit 4)
- WNT7A (Wnt family member 7A)
- WSB2 (WD repeat and SOCS box containing 2)
- XPO7 (exportin 7)
- XRCC4 (X-ray repair cross complementing 4)
- ZNF10 (zinc finger protein 10)
- ZNF329 (zinc finger protein 329)
- ZNF586 (zinc finger protein 586)
- ZNF821 (zinc finger protein 821)
- ZNF839 (zinc finger protein 839)
- ZNF84 (zinc finger protein 84)
- ZNRF4 (zinc and ring finger 4)
- ZZEF1 (zinc finger ZZ-type and EF-hand domain containing 1)
- ZZZ3 (zinc finger ZZ-type containing 3)

Down-regulated or lower (50):
- NRAS (NRAS proto-oncogene, GTPase)
- HPN (hepsin)
- PCM1 (pericentriolar material 1)
- CTSD (cathepsin D)
- DHX29 (DExH-box helicase 29)
- DHX38 (DEAH-box helicase 38)
- H2BC8 (H2B clustered histone 8)
- CRYZ (crystallin zeta)
- GINS3 (GINS complex subunit 3)
- NTRK2 (neurotrophic receptor tyrosine kinase 2)
- CPNE6 (copine 6)
- LPGAT1 (lysophosphatidylglycerol acyltransferase 1)
- ARHGDIA (Rho GDP dissociation inhibitor alpha)
- DHRS2 (dehydrogenase/reductase 2)
- ACOT7 (acyl-CoA thioesterase 7)
- PMS2P1 (PMS1 homolog 2, mismatch repair system component pseudogene 1)
- CDKN1A (cyclin dependent kinase inhibitor 1A)
- DCAF6 (DDB1 and CUL4 associated factor 6)
- DOCK9 (dedicator of cytokinesis 9)
- FUT9 (fucosyltransferase 9)
- EGFR (epidermal growth factor receptor)
- CALU (calumenin)
- FOXG1 (forkhead box G1)
- ZNHIT2 (zinc finger HIT-type containing 2)
- CD46 (CD46 molecule)
- JADE2 (jade family PHD finger 2)
- C9 (complement C9)
- ACO2 (aconitase 2)
- HESX1 (HESX homeobox 1)
- TSNAXIP1 (translin associated factor X interacting protein 1)
- PRSS23 (serine protease 23)
- CYFIP2 (cytoplasmic FMR1 interacting protein 2)
- KIAA0753 (KIAA0753)
- CYP1A1 (cytochrome P450 family 1 subfamily A member 1)
- SPAG7 (sperm associated antigen 7)
- CDC34 (cell division cycle 34, ubiquitin conjugating enzyme)
- SUGCT (succinyl-CoA:glutarate-CoA transferase)
- RXYLT1 (ribitol xylosyltransferase 1)
- HIF1A (hypoxia inducible factor 1 subunit alpha)
- SYNE2 (spectrin repeat containing nuclear envelope protein 2)
- CEP57 (centrosomal protein 57)
- EPB41L2 (erythrocyte membrane protein band 4.1 like 2)
- AKR1C1 (aldo-keto reductase family 1 member C1)
- KDSR (3-ketodihydrosphingosine reductase)
- HOXD10 (homeobox D10)
- HMGA2 (high mobility group AT-hook 2)
- NOS3 (nitric oxide synthase 3)
- CALR (calreticulin)
- TBPL1 (TATA-box binding protein like 1)
- DDX11 (DEAD/H-box helicase 11)
